Set: LJP006 PC3 24H-BMS-345541-10
Species: Homo sapiens
Database: Enrichr library LINCS L1000 Chem Pert
Set type: genes differentially expressed after treatment with a drug or compound
Resource: https://clue.io/

Up-regulated or higher (130):
TNFSF10, GPNMB, FAM3C, CD163, ETS2, HCLS1, ATP1B1, IFITM2, ATF3, HIP1, HOXC6, MPPED2, CD93, SPRR1B, JUN, ANXA1, HSPA1A, SOX17, GLUD1, ADAMTS1, LAT2, LGALS8, IFITM1, GORASP2, HK2,
RYBP, CXADR, DDIT4, UGDH, ICAM1, ATP2B1, CLDN5, HLX, CRIP1, SPARCL1, GUCY1A1, AQP1, SLC1A1, SRGN, PPARD, STC1, H1-2, RCAN1, CXCL14, FOSB, TCF4, PRKCH, SCGB1D2, INPP1, HERPUD1,
PMEPA1, TNIP1, KRT23, PPFIBP1, PTN, IGFBP3, KLF4, ERG, AHNAK, CLDN3, PDGFA, ACKR3, VWF, SERINC5, CSGALNACT1, LAPTM5, MAP7, CLU, FLNB, TUFT1, MFNG, CXCL3, PTGS2, PECAM1, TARP,
NKX3-1, AQP3, SERINC3, HLA-E, F2RL1, GRB10, SSB, LAMA5, YTHDF1, GPX3, DNAJB6, BHLHE40, PLAC8, DEPTOR, DLK1, S100A4, CDKN1C, PRNP, TMPRSS2, MGP, DEFB1, NDRG1, C2CD2, PDLIM5, ACKR1,
EDN3, SPRR1A, EMP1, RGS5, H2AC6, PIM1, PLEKHB2, ARL6IP5, SELENOP, HMGCS1, SCGB2A2, TXNIP, CDKN1A, CA1, TCEA2, TFF1, GPRC5A, H2BC21, CD36, CD9, GABRE, JUND, MTUS1, PLA2G2A, CLCA4,
SINHCAF, TM4SF1, TGFB3, PRAME, ADGRF5

Down-regulated or lower (143):
ACOT13, AKR7A2, ALOX5, AMDHD2, ANK2, ANXA10, ARFIP2, ASCC3, ASCL1, ASF1B, ASPH, ATP5PD, AURKB, AZGP1, B9D1, BEX3, BPI, BRCA1, CA12, CACNA1A, CCNA2, CDH2, CDK2, CDK4, CENPM,
CEP15, CHI3L2, CHMP6, CIT, CKAP4, COA3, COMMD4, COPS6, CTSK, CXCL12, DDC, DEFA4, DESI1, DHFR, DKK1, DNPH1, DYNLT1, DZIP3, EMG1, ESRRG, FABP7, FAH, FANCI, FEN1, FXYD3,
FZD7, G0S2, GALE, GCDH, GFRA1, GJA1, GMPPB, GPS2, GSTA1, GZMH, HACD1, HDAC6, HMGB3, ITGAM, KCNMA1, KLHL9, LAMA3, LSM4, MAOB, MAPK13, MMP14, MRPL12, MSRB1, MYBL1, NIPSNAP1,
NIT1, NME4, NNT, NQO1, ORC3, ORM1, ORMDL2, OXLD1, PAPSS2, PCK2, PCM1, PFN2, PIGP, PIN1, PIR, POLR3K, PRDX2, PRKD3, PSMB10, PSRC1, QPCT, RAB13, RAB29, RFC5, RGS1,
RGS13, RIDA, RMI1, RNASEH2A, RPL39L, RRM2, RXYLT1, S100P, SERPINE1, SERPINE2, SIGMAR1, SLC25A11, SLC25A6, SLC2A6, SLC37A4, SNRNP25, SPAG4, SPINT2, STRA13, SUCLG2, SYT1, TAF10, TCEAL4, TCEAL9, TCN1,
THTPA, TIMP3, TMEM177, TOX, TPI1, TSPYL5, TUBB2B, UBE2S, UBE3B, UCHL1, UCP2, UROS, UXT, VCAN, WDR13, WDR77, ZBTB16, ZWINT
